Organism: Homo sapiens
Source: Enrichr library LINCS L1000 Chem Pert
Set type: genes differentially expressed after treatment with a drug or compound
Resource: https://clue.io/

Up-regulated or higher (33):
ACHE ADRA1A ALDH18A1 ATG9A ATP5F1E ATP6V0C CAPZA2 CCHCR1 CCND2 CLCNKB CLEC16A CWH43 DTL GINS3 HSPA13 IL16 JAG1 KAT7 KAZN KCNK7 LHX1 LRTM1 NEU2 NR0B1 NR0B2
NR4A2 NRG1 PRY PTMA RNF167 SIGLEC8 SPICE1 SYNRG

Down-regulated or lower (24):
- TALDO1 (transaldolase 1)
- CCL18 (C-C motif chemokine ligand 18)
- PSMC6 (proteasome 26S subunit, ATPase 6)
- DPYD (dihydropyrimidine dehydrogenase)
- ABCC8 (ATP binding cassette subfamily C member 8)
- EIF5A (eukaryotic translation initiation factor 5A)
- DLEC1 (DLEC1 cilia and flagella associated protein)
- PRB1 (proline rich protein BstNI subfamily 1)
- CCDC33 (coiled-coil domain containing 33)
- ASAP3 (ArfGAP with SH3 domain, ankyrin repeat and PH domain 3)
- AFF1 (ALF transcription elongation factor 1)
- CLEC7A (C-type lectin domain containing 7A)
- PVRIG (PVR related immunoglobulin domain containing)
- DOCK6 (dedicator of cytokinesis 6)
- YWHAH-AS1 (YWHAH antisense RNA 1)
- IKBKE (inhibitor of nuclear factor kappa B kinase subunit epsilon)
- COL8A1 (collagen type VIII alpha 1 chain)
- DHRS2 (dehydrogenase/reductase 2)
- AK2 (adenylate kinase 2)
- TANC2 (tetratricopeptide repeat, ankyrin repeat and coiled-coil containing 2)
- LINC01565 (long independently transcribed non-coding RNA 1565)
- EPHA7 (EPH receptor A7)
- DNAJC4 (DnaJ heat shock protein family (Hsp40) member C4)
- SGCB (sarcoglycan beta)

Gene set: CPC002 PC3 24H-flufenamic acid-10.0
